# CRCGN016_MCF10A.TP53.M_24H:C19

Organism: Homo sapiens
Source: Harmonizome dataset Carcinogenome Chemical Perturbation Carcinogenicity Signatures
Set type: small molecule perturbation
Association: gene-small molecule perturbation associations by differential expression of gene following small molecule perturbation
Measurement: gene expression by L1000 assay

mitoxantrone 10.0 um perturbation at 24 h in MCF10A.TP53.M (Carcinogenome)

Increased expression (1000):
WIF1, KIT, CIAO3, HLX, IL4R, FBXL12, DFFA, LOXL1, PTGIR, FGFR4, CASK, MCUR1, NGRN, MED9, CADM1, PROP1, TIMP2, ARHGEF9, CCP110, GHR, UBQLN2, ITFG1, KIAA1614, FKBPL, TRIM13,
CGRRF1, FUT5, PAF1, GNL1, PRX, RNF25, PICK1, ZNF232, ICAM5, GPATCH2L, SLC16A8, LIN37, SDK2, USB1, TRIB1, STON1, MAMLD1, FCHO1, MRM1, GPR15, ADCYAP1, H2BC21, ZNF500, AGL, OSGIN2,
ZSCAN9, STK38, CDIP1, TEX10, ZNF250, MMP24, FAAP24, CAB39L, SLC9A3, CTAG2, DHRS2, IP6K1, CCDC71, ZNF514, BAK1, WDR7, NOPCHAP1, SEMA5A, TDRD12, ICAM1, ROBO3, KCNA1, APOBR, NTNG2, GPR176,
TXNL4B, CPSF4, DNMT3A, CACNG3, ZNF79, WDR62, RAB11FIP2, PTCD2, PRKX, SEMA6B, PALM, ROM1, TBXA2R, VIPR1, INSL5, ZKSCAN4, GUCA2B, CLDN6, CHRNG, PLXNB1, BMP4, PRDM14, HOXC5, CHRM3, SNAP25,
E2F2, CRYBA4, BRME1, KATNB1, IL1R1, ID2, VRTN, PTK2B, NFKBIL1, APOL5, GDPD3, ZNF821, ZSCAN2, CDH22, SLC27A3, GFOD2, STX4, HTD2, EGF, HS2ST1, CLCN2, E4F1, MTNAP1, MTMR10, HSPB3,
INKA2, AIRE, CYB5R5, CCL1, ZC4H2, KCNA10, KRT3, PSMB10, CA4, ALKBH1, SIGLEC6, SHC3, VAMP1, TNFRSF11A, RIPK1, STIMATE, SPIN2A, LOC124900193, PRAMEF10, HEATR6, HPCA, EXTL1, ABCC1, NPY4R2, MMP2,
PTK7, KLHDC8A, OR10H1, ENTREP2, SIK2, DECR1, SLC19A3, LUZP4, TCTN1, SLC22A13, TMEM143, IL10RB, ACTL8, SLC6A16, HPGDS, SLC12A3, IFT54, H2AC6, DUSP11, SH3BP5, ZKSCAN5, GNB3, CAPN9, TCP11, PTPRU,
NCAPD2, SNPH, SAMD14, GADD45B, TULP2, TNFAIP8L2-SCNM1, PEX26, IL17RA, PODNL1, GTPBP2, PHTF1, LRRC19, CLEC10A, KRT83, ZNF34, CEACAM4, GJA3, DCAF4, ANO2, KLHL18, TOPBP1, IFNW1, ARRB2, PYHIN1, TRAIP,
SOSTDC1, NHLRC1, TRAPPC14, SYN2, ZNF623, KDM8, ARID5B, PIK3R5, NXPH4, HTR2A, A4GALT, SPATA7, RPUSD2, NEU2, GPRC5D, NTF3, GTF2IRD2B, LINC02210-CRHR1, MMP9, WNT11, CAMKV, NHERF4, PTGDR2, IPO8, ZNF696,
PPOX, OR10H3, CBL, CHRNA10, ANGPT2, TTC23, DNASE1, ZNF221, CUL9, NPTX1, SGF29, PTP4A3, GRM6, CEACAM7, PTPN21, DAND5, ARHGAP25, GP9, PKDREJ, OR2C1, ABCA1, MS4A12, TACO1, CA5B, IFT22,
ZSCAN16, CDK3, H2BC6, ARPIN-AP3S2, DSCC1, PHKG2, TRNAU1AP, SNED1, SYN1, CIBAR1, TPSG1, NEUROG1, ARMCX5-GPRASP2, PYY, GRIN2A, LRRK1, GNAT1, OR3A3, RAP1GAP, CYP26A1, AP3M2, PDE7B, PDE6A, SNX13, PRKCE,
SYNC, ESM1, ADRA2B, TRHDE, JCAD, NDST3, MZB1, TREML2, PDE1B, C2CD2L, KCNC4, ABCF1, RRAGB, STK10, EMP2, SMNDC1, DAGLA, WDR46, PSME3IP1, H1-2, TNFSF18, AP4M1, TPSD1, KLK1, DKK3,
CBFA2T3, CHRM5, RASAL1, TRAM2, GFM1, KCND1, TAS2R16, CCDC40, SYNPO, NR5A2, YIPF3, PPEF1, KLHL1, NMBR, AJAP1, SCRN3, TFDP2, DDX19B, NYX, GPT, H2BC17, NHLH1, GRM5, WDR73, VAV3,
WRNIP1, MUC16, S1PR2, ZNG1A, CAMTA2, ESS2, THEMIS2, UBFD1, SARM1, MPPED1, RPS6KA6, KCNB1, PNMA3, LAMP3, GJA8, DRD5, ANKRD37, PSMC5, MORN1, DCUN1D2, ANGPTL2, H2BC3, TGFB3, CAPN11, SAP25,
COLEC12, LY6G6C, EMSY, ADRA2C, DDN, PLAAT2, KIF26B, ZNF816, ZNF668, PRELP, AMN, SEMA7A, MYH14, ADAM23, SLC5A2, FAM90A1, ZIC1, RHEX, IGFBP3, CFLAR, STEEP1, CA7, TAB1, KCNIP1, TIMM50,
SSTR3, APOL1, AGER, APOB, KDM5C, CACNB3, ANKRD44, GSTZ1, GHSR, SSTR2, SLC8A2, EGFL6, BEST2, CHD9NB, FBXL18, ARL4C, A2M, JRK, ITGB3, VPS33A, TREX2, GSDMB, EXD3, ZNF835, ADAM30,
LAP3, ARMC7, BEGAIN, RNASE12, SLITRK2, AQP8, ARL4D, CAMK1D, IQSEC2, AQP7, PITX3, XRCC2, AIPL1, GJD3, IGFBP5, SLC6A7, COLQ, ZNF589, N4BP1, PDYN, FOXJ2, SLC22A14, ACVRL1, FAABTP, NALF1,
SERHL2, CCT8L2, SLC15A3, DLX2, EDN2, ZNF74, IRGQ, TMPRSS5, LFNG, KIAA1549L, KRTAP2-3, NTAN1, IFFO1, ARHGAP44, UBE2L6, NOVA2, GRIN2B, PCDHGA11, CHST5, FMOD, MYBL1, PEX5L, RFX1, KCNJ6, RCBTB2,
PRICKLE3, LGALS9C, AIRIM, FTSJ3, CCNH, INPP5K, TAS2R1, PRTN3, ATP6V1C1, MOB3B, CCL2, MSI1, EMX1, KRTAP5-2, TAC3, DNAI4, ZBTB3, MTFR1, IFNAR1, ZNF235, KRT85, CDC25A, RALYL, HSFX2, LHB,
MPC2, ADAM21, NPVF, LNPEP, RUNX1T1, FEZF2, NCAPH2, CRIP2, TAAR2, GPC5, CDHR1, DNAH17, IFT56, PPP1R13B, NR0B2, CADM3, TRPV4, PTPRT, ADAMTS12, DNAH2, BSN, CNKSR2, OCM2, HINFP, POM121L2,
ADAMTS7, OTOR, CSNK1E, GPR12, WARS1, NEUROG3, MC5R, H2BC12, OCA2, SIGLEC9, TRHR, KIAA0319, ANGPTL8, OR1F1, CCR9, SLC7A2, PCDHA2, ALPP, ZNF557, KANSL3, TAOK1, PCDHA9, MEF2C, KNTC1, ETV6,
MMP17, EIF2B4, GRAMD1C, ONECUT1, ADAM2, PACS1, SAMD4B, SST, AK5, TAS2R3, IL25, CORO1A, DFFB, KCNV2, SMIM41, OPRD1, PMFBP1, ST18, PDZD7, CLEC1B, DOK1, ACR, FOS, HCN4, HUNK,
GDF5, IFT70A, REM1, NFATC4, SOCS2, ZFR2, SYP, DGKI, ARL2BP, FRMPD4, PHF13, VSX1, RNF19A, EPX, IL9R, NFE2, DGKG, CETN1, BMPR2, ETV3, COA7, VASH1, IL22, EVPL, KCNG2,
ZNF331, ZKSCAN3, MYCT1, PAFAH2, NRDE2, FKBP6, TEX14, CALCR, GRTP1, ZNF141, H2BC4, MYOZ3, NINL, TBX1, CLIP3, RAB17, CACNA1F, GCC1, TUT1, PDCD1LG2, DRD1, GPR173, RHBDF1, SLC38A7, KCNJ14,
ZNF354A, RNF125, PRH1-TAS2R14, ENTHD1, BRINP1, TP53I3, SNN, PPM1E, KCNK12, SLC24A4, NPFF, LUC7L, BMP10, SLC25A14, LHX3, TAF5L, ZC2HC1A, SCN8A, BUB1B, MYL9, MAST3, H2BC5, SEPTIN5, CHRM4, GAGE1,
KMT2D, PIGL, SLC2A14, TRMT61A, CALHM2, MICAL3, H1-5, DYRK3, THBS3, EPHB6, GPR50, ULK1, INHBC, LOC102723713, CEND1, TRPV5, MYF5, OR1D2, FST, SLC17A7, GLI2, TARS2, PCDHA10, IL19, C5AR2,
WDR25, DCC, PRR3, MOCS1, DCX, PTGER1, RIC3, LIN7B, ZG16, DRD2, ARMCX4, PRSS23, HTR6, DND1, LGI1, SHCBP1L, FGF23, RBM41, ELAVL3, PIP5K1C, MCHR1, SMG9, KCNJ4, FOXJ1, B3GALT5,
CD83, BTRC, PGP, CCDC177, RIN3, ENTPD5, MADD, OR3A1, PPARG, ZNF682, THRB, TMEM164, RARG, USP29, CABP5, GALNT8, ZXDA, POLH, OR12D3, TEC, KCNK7, PSORS1C1, JOSD1, AANAT, OPN1MW3,
CNNM1, CDH9, INSRR, WNT3, OR1G1, AGTR2, FGF22, PAX3, GABRG2, ARPP21, DNAJC17, RAB21, PELI1, GNAT2, ALX3, BMP2, KCNMB4, MGAM2, THNSL1, KRT37, SEC14L5, CHRNA6, MPIG6B, PLIN2, AICDA,
TBX5, MMP15, SLC39A2, PDHA2, PRMT7, RCL1, CPLX3, PAX4, DIPK2B, ZNF415, NTSR1, CHP2, GJD2, TRAPPC6A, CCNA1, LIMS2, SLCO3A1, TLL2, DGKB, SLC1A7, KRT32, H2BC11, HHLA2, LCN1, FGFR2,
CRX, MOCS3, APOA2, KCNQ2, ZNF549, KLHL24, OR7A10, OR1E1, NACAD, SPMAP2, RGCC, SYNGR1, CLEC5A, KIF25, NOTCH1, CRTAC1, TOP3A, KCNQ4, PRKG1, OPLAH, TFAP2A, POM121, YIF1B, GRIK4, E2F4,
LOC102723996, OR10J1, H4C15, TLX2, PLEKHO1, ACTR8, OMD, ZNF701, SIRPA, MYO3A, PTCRA, TCP10L, ZNF165, SPINT4, ORAI2, GPR162, IDO1, OR11A1, NPR1, H2AC4, DHX38, GUCY2F, COLEC10, GJA9, FSHR,
ABCG4, LOC124906280, ADAM11, NTN3, KCNB2, EFR3B, GRM2, ZNF225, NIPSNAP3B, SLC6A5, PRSS16, EPHX1, MAU2, FSCN2, GPR21, ALPK3, UVRAG, MAP4K2, ARR3, NOX1, CDC42BPA, CDH20, VWA7, NECAB2, EPHA7,
WNT2B, HTRA1, MAPK8IP1, CHRNA4, EVC, CNTN2, HSD17B1, RLBP1, CABP2, SPAM1, VPS50, CSPP1, CEBPE, FZD1, SLC2A4, SLC35A1, PRAMEF13, H2BC14, G6PC2, MMAB, HMX1, STX2, TAF6L, CACNA2D2, TMPRSS6,
CLEC4M, CACNA1C, GNRH2, ITPKA, EMILIN2, RGS6, CERT1, CMC4, TRIM45, SLC2A11, TBX4, SOX2, GRK3, ADGRB1, OPN1SW, ADGRG3, CHRM2, ST8SIA5, GOLT1A, CISH, FGF5, GUCA2A, EPB41L5, HEYL, STON1-GTF2A1L,
CALCOCO1, ACVR2A, EMC10, IL1RAPL2, TRIP11, CEP41, RHCE, VPS16, CXCR5, CCDC9, ACADS, DOT1L, CTRL, RPAP2, RANBP10, DRP2, CCR8, AVPR1B, IQCC, GPR32, HTR1A, PRAMEF12, SPON1, XRCC3, TCF7L1,
KCNJ9, ZSCAN26, RASGRF1, BPHL, H2AC7, TULP3, CNGB1, EFCAB6, TRO, CRB1, ERN1, PIGR, ZNF446, ZNF287, CDKL3, TRIM10, ZC3H7B, ADM2, HAT1, TXNRD2, FAM153A, RGSL1, WNT7A, GPRASP1, PPP1R16B,
SSTR4, TMEM223, OR2J3, BTNL3, NDUFA6, ZNF85, MOGAT3, P2RX3, KCNAB3, RBM15B, ERBB4, FBXL7, GPR85, MTM1, GIPR, LRRTM2, PI4K2A, TSHZ2, CNNM2, PCYT1B, CLDN14, ZNF154, RMDN3, DGKA, LRRC8B,
SSTR1, EPAS1, DCAF16, PRKCI, C3AR1, PCDHB1, MAGEB3, GDAP1, LMX1B, RAB6B, BNC2, ITIH4, PGLYRP1, RHD, GPX5, TPD52L2, JADE3, TSNAXIP1, FABP2, NOS1AP, GSTT4, HSPA2, ZFYVE26, COQ8B, CIITA,
RUSC2, NCALD, SLC66A3, GUCA1B, ZFYVE9, MSLN, CELF3, GLT8D2, ASGR2, ZFPM2, AGRP, XIAP, MYCL, CTSD, CNPY4, RTL10, PITPNM3, DNAAF3, RNF170, TGM5, DRD4, CACNG2, GNG13, KIF5A, FGF18

Decreased expression (1000):
DDIT4 PCNA TCERG1 PSMG1 UBE3C HDAC2 CD81 ANXA2 CDC20 PFN1 TIMM9 ENOPH1 CLTC MSMO1 MYC TM9SF3 FPGS AKR7A2 NLRP4 SLC25A46 UQCR10 CDK4 HDAC1 FIS1 ANXA7
MT2A SACM1L ASCC3 KRT14 CCNA2 AKT1 LBR CCNB2 IARS2 PLK1 DHRS7 ARFIP2 ADRB2 C2CD5 LDHB POLE2 UBE2C LYPLA1 RUVBL1 DSG2 MAPK13 PRPF39 IGFBP7 NPDC1 STUB1
SLC35F2 SDHB COPB1 PUF60 RPN1 TOP2B GALE STK25 BLVRA GLOD4 MRPL3 TMEM109 KIF14 PYGL STMN1 TRAPPC3 CDK7 TMCO1 UFM1 PCBD1 SEMA4D FKBP3 NPY MRPS2 HOXA5
TOP2A EPRS1 LAIR2 PARP1 KDM1A YTHDF2 BCL7B SLC19A2 UAP1 SLC7A5 ABCE1 POLR1A MRPS16 HSD17B10 NDUFA3 ECD LDHD DCK CAB39 MCM3 CDK1 KIF20A NUP133 DIPK1A IBTK
ATP5IF1 MGST2 C1QBP FHL2 CHEK2 RDH11 HMGCS1 RNPS1 GTF2A2 RPL36 REEP5 IFITM2 ORMDL2 ELOVL6 SLC22A5 RAI1 DNM1L RSAD1 EBNA1BP2 COTL1 MRPL12 SKP1 SLIRP COPZ1 TOM1L1
ZBTB35 EXOSC8 SESN1 CNOT7 MRPL23 TSPAN14 TTK TSPAN3 MNAT1 DHX29 DLGAP5 GNAI2 TIMM17B NPR2 PSME1 RPL36AL BST2 SNRPF HNRNPA2B1 LSM4 PGM1 CNPY2 PTER CDCA4 ALDH9A1
NCK2 WDR43 NIPSNAP2 ETFB MTHFD2 DUS1L KDM5D TM9SF2 MRFAP1L1 ARL6IP5 DCXR CNIH1 NHP2 PRDX1 SKIC8 WDR83OS TWF2 POLR2I FABP5 MAD2L1 RBM14-RBM4 NNT SH3D19 G3BP1 EMC6
INSIG1 CSTF3 DCTD EDF1 SUV39H1 NME4 PITRM1 SSR3 IARS1 ADI1 SRPRB COX17 ANXA3 KDELR2 CAPNS1 DCTN3 ELAC2 SEC61A1 CLTA NEK7 SOAT1 AXIN1 TIMM13 GADD45GIP1 UBP1
PMF1-BGLAP PPIE DHPS LIPG TMX1 ERH NDUFAF3 SYPL1 CDC25B COA3 PFAS GNG10 LRP10 WDR12 SREK1 NUP205 GTF2H5 DEPDC1 CNDP2 BLCAP DYNLRB1 MRPS33 PTOV1 TRIM28 CCT3
CD151 TFB1M HARS1 MPZL1 ANP32E SUCLA2 SNRPE GGNBP2 B4GAT1 EIF1AY SIAH2 FN3KRP PPP2R3C SELENOF CDC123 PPA2 PEBP1 SIGMAR1 PPP1R8 PAIP1 NFKBIA CKAP5 PCDHB16 PSMD10 CCT6A
GNPDA1 MRPL33 PAFAH1B3 CTSH NIT2 PPP1CA SRSF9 KIF2C TRAP1 RPS4Y1 LYSET XPO1 COMMD10 DDX3Y CPNE3 RUVBL2 ILK COMMD3 PTGES3 GFUS TBP ATP5MF CREG1 ARGLU1 TACC3
CTR9 HOXA10 NELFB BAG3 PYCR1 PMPCA NME1 SLC39A6 RBM23 CCDC59 TRMT5 ALG6 SYNGR2 JPT1 UBE2S NDUFA7 JTB ATP6V1G1 ALDH18A1 LRRC59 PHGDH TUBB6 SNRPD2 CCT7 PRMT3
MRPS30 SHOC2 DDX46 U2SURP DMAC2L TUBA4A WDR1 CSE1L PPP2R1A CRYZ PSRC1 CRTAP PRMT1 VRK1 SLC41A3 MRPS35 DCPS RBBP4 PROCR IMPDH1 CHPT1 UBB TMEM258 ARPC5 RPS27L
IMPDH2 SEC61G FDFT1 EIF3B MICU2 SACS SUPT16H HNRNPH2 NOLC1 GTPBP6 CBX3 TBCA HMGN2 NLRP2B RPS8 HSPA4L LUC7L3 ENTR1 LGALS3BP GRPEL1 UBE2V2 RPH3AL RTRAF MLEC INTS3
USP8 TMEM147 MELK PNKP PITPNB HACD2 EFHD2 RNPEP TGFBR2 IPO7 RBM47 NME2 HLTF CARM1 GOLGA4 TARS1 ATOX1 PARP4 ARPC1A NPC2 RTCB FAM216A TDG TOMM6 ZNF274
UQCRQ SDR39U1 TRPC4AP AGMAT IDI1 ATP6V0B ACTR10 COASY MRPS7 NCOA4 COMMD3-BMI1 YARS1 NPC1 ELAVL1 PTGDS SNUPN MAK16 TRMT112 GMPPB CAPZA2 HSD17B7 LSM8 ACTG1 YME1L1 SNRPG
NDUFB1 HNRNPDL CORO1C PFKP PRKCZ SLC39A4 CDC42SE1 CDKN3 STOML2 NUP43 SNX5 NSMAF PRPS2 ATP13A2 KANSL1 HDDC2 UBE2M SSBP1 SEC16A PURA DNAJB1 TXLNA MED24 LPGAT1 CTSW
GTF2E2 NCAPD3 SLC27A2 COQ3 ARL6IP4 ZBTB11 TSPAN13 IPO5 MED28 TSEN34 TNIP1 MRPL17 YRDC MAP3K4 IFITM3 RBKS CTSL VWA8 HSD17B12 RNF4 KBTBD11 RPN2 PRPF8 MED4 POLR2G
POTEF PDSS1 INPP1 SAR1B CDCA3 LIMA1 DDX5 PRC1 BHLHE40 ANAPC5 BCLAF1 KLF2 YIF1A FAM50A PPP1CC SEC13 CCT4 SRRM1 PTGES TMEM126B QDPR CLPB CHST11 SH3YL1 SNX17
NDFIP1 TMEM106C CAP1 CASC3 SLC30A9 IL18 SET KTN1 F3 NSMF NDUFC1 AGTR1 CST3 PRKCH SLC7A1 VCP MRPS15 SPCS1 TMEM267 COX7A2 GRSF1 KPNA3 UTP18 RPS6 SAV1
POP5 GMDS ABI1 ALG5 CTPS1 TTC19 PSMB4 ASF1B NAP1L4 GZMK NDC1 TNFRSF10B AMDHD2 PTPN12 THYN1 HINT1 TBCB GYS1 NUTF2 CHCHD2 KRT10 EAPP GSTP1 PRKAG1 PSMD8
YWHAB ABCF3 DDX10 PAXIP1 ANO10 PYROXD1 DDX1 PGRMC1 MEAF6 HMMR PIGP TARBP1 RPA3 GDF15 AHCYL1 ITPA FSTL3 POLA2 BECN1 ACOD1 SIRPG CLOCK TUFM HNRNPR ASNS
ANAPC1 UBR7 SRMS AP2S1 BUD23 TSKU AKR1B10 UCKL1 CD164 FOSL1 HERC6 LRBA COL4A2 CCNC ADSL ATP6V0E2 SSNA1 ATP6V0E1 PHF11 C1GALT1C1 RABAC1 RAN UGCG SUMF2 LY86
SERBP1 MAGED1 MCM10 RWDD1 SYNE2 CUEDC2 CD320 ZNF185 CRYL1 SRP72 CNOT9 DPM2 NFS1 COQ2 PJA2 CHSY1 NDUFB6 RPL22 TDRD7 ACSL3 ITGB1BP1 PHF2 MZT2B ARF5 GCSH
CEP55 PSMB6 IDH3A ZMYM2 SLC25A37 TMSB4X NPLOC4 NAE1 AUH FSTL1 RPS19 RPS26 JPT2 NDUFB11 SEC23A TSG101 PALLD TALDO1 ZBTB24 ARPC1B NPM1 HSPD1 TJP2 BUB3 UQCC1
SLC38A10 UBE2N APPL1 ANXA5 TBC1D3G TMED2 SPTLC1 EIF4E SKIC3 ASAH1 AGPAT5 TAC4 HMGB1 GALNT15 TRIM6-TRIM34 OLA1 SRSF3 RNF220 PSMA3 RPL13A PSMB1 MYDGF EMID1 HSPE1 SKIC2
PBK KRR1 ACOT7 POMP CENPX ZMYND11 UBAP1 JADE1 RPS15 BACE2 AIMP1 AFG3L2 R3HDM2 RBBP7 NIPSNAP1 MRPL58 LRPAP1 CPVL PEX3 ATP5MC1 TRAPPC4 RHOT1 PUM2 MYO5C BLMH
SUB1 UBE2E1 ZDHHC24 MTMR6 POLR2L CAPN7 NOL8 GPX3 HAUS4 TMEM9B ANKRD27 INTS13 CLPP EIF4B KMT5A G6PC3 HOXC6 PROSER1 MEMO1 SUCLG2 IFITM1 SMC4 ECHS1 NEDD8 SRP54
LAGE3 SLC25A11 VPS4A RPL18 SF3A3 SLC3A2 NOAZFP PIP4K2A ARMCX6 NACC2 NAT10 PPA1 RPS12 PHB1 HAX1 HPRT1 SF3B5 BZW1 CBR3 RPS7 FXYD5 KRT81 GGCT NECAB3 OGFRL1
SF3A1 NDUFB2 RPL11 PTS ESD PEF1 AKAP11 ZDHHC6 DYNLL1 ARL5A ODAM ADIPOR1 XPOT PIK3R1 SGPL1 EXOSC10 NAA16 ASL OXSM GNB1 ANKRD10 DHX15 NUP54 MRPS27 SOD1
RPS27 NUP85 PA2G4 PIAS3 H3-3A IQGAP2 TCFL5 TASOR2 JMJD6 SNRNP25 SMTN MCTS1 FTSJ1 CRY1 RPS29 NDUFA1 BAZ2B ASPSCR1 LDLRAP1 MSL1 SULT2B1 PNN NME3 ALDH3A1 TMEM87A
PDHB BCL11B UROS RPL35 CD99 BUD31 UCK2 TIMM23 SRPX RPS18 PCCB SORD PRUNE1 ENDOG PIGH UBA3 TMEM165 PFDN2 VDAC1 DAZAP1 COPG1 EEF1A1 IMPA2 ARPC5L NEDD4
CDK2 RPS10 ZNHIT3 LSM7 TOMM20 SPDL1 RPLP1 PPP3CB SIX1 TECR TMEM168 TVP23B PAICS HNRNPK CCND3 CH25H SLC37A4 OXLD1 MCRS1 KDSR ATP5F1C DHTKD1 SAE1 DVL1 TDP1
SNAPC1 SSR2 ATP1B1 PIK3R4 KPTN EIPR1 RPS11 ATP6V0C NAPSA TRIM32 EIF3I SRSF2 ARL6IP1 ANKRD17 POLR2F DNAJC9 RPL7A CENPA DMAC2 RPL41 MTX1 ITGAE RPL27 RSL24D1 APRT
ACTN1 FUCA1 PTMA STK26 MED23 GCDH NCBP2 TRIOBP COMMD8 HSPA14 RPL9 CKS2 RPS4X RPL23A WTAP UBE2NL HMGN3 CYB561D2 RPS2 MRPL19 ITGB3BP GLB1 PPP2R2A TWF1 NUSAP1
SETD5 TMEM185B ERBIN ZNF146 RANGRF DDX39A KCTD5 MKRN2 SPG21 USPL1 GPN3 MACROD1 ACSL1 SERPINB6 SEPTIN9 COMMD1 IMP4 ARL10 GTPBP4 GYG1 SLC46A3 CHCHD3 NHERF1 VKORC1 NAA15
ARPC3 NUP37 RPL30 SNRPB ATRAID FRG1 RBM3 RPLP0 FXN RPL7 MICALL1 LAMB3 SREBF1 UTP20 SNX24 H2AZ1 PDSS2 SNX11 ADIPOR2 TPX2 TRIM44 RACGAP1 FAU DDX54 LRRC47
GINS2 RPL27A GPS1 FAAP100 UIMC1 LARP4 SHTN1 PHC2 HNRNPD LDLR SELENOT PPP6C PPIA COX8A RPRD2 PSMD14 CAPZB ATP5MJ IFRD2 B3GNT2 HNRNPUL1 TSPYL1 FASTKD3 BIRC5 PHYH
WAPL ETNK1 POLR3K EPB41L2 PRDX5 FLOT2 TMEM135 RBM28 CEBPA TMED3 RPS13 PANK2 CHMP4B KAT5 R3HCC1 HSPB1 SDAD1 GMPPA LRRC20 RNASE7 TM2D1 LAMTOR5 MRPL42 EHBP1 HIGD1A
CCNI RAB7A TMOD3 MRPL48 PES1 SRP9 RPS23 UBL5 PRDX4 GMFB CNN2 STAMBP AKR1A1 SEC23IP LRIG1 MIS12 RPL8 DCTN6 ZNF593 PCMT1 HRAS GAPVD1 ACKR1 ATG9A CKAP2
